Organism: Homo sapiens
Source: KEA3, L1000FWD kinase drug targets library
Content: genes that change under drugs that target the kinase (L1000)

Genes (443):
A2M, AARS1, ABAT, ABCB6, ABCG2, ABI1, ACTR2, AGA, AHCYL1, AIMP2, AKR1B10, AKR1C1, AKR1C2, AKR1C3, ALDH1A3, ALDH3A2, ALDH5A1, ALDOB, AMIGO2, ANKRD10, ANPEP, ANXA1, ANXA2, APOBEC3B, APOC1,
AQP1, ASCL1, ASNS, ASS1, ATF4, ATF5, ATP1B3, ATP8A1, ATXN1, BAG2, BCAT1, BHLHE41, BICD2, BMP2, BTG2, BUB3, C1S, C3, C3AR1, C7, CA12, CADPS2, CALM1, CAMK2N1, CARS1,
CASP3, CAVIN1, CBS, CCDC85B, CCN1, CCN2, CCN3, CCND2, CCNG2, CCPG1, CD14, CD163, CD164, CD3D, CD81, CD8B, CD9, CDK2AP2, CDKN2C, CEBPB, CEBPG, CEMIP, CFH, CHAC1, CLCA2,
CLDN10, CLGN, COL4A1, COL4A2, COLEC11, COTL1, CPNE3, CRABP2, CRISP3, CSNK1E, CSRP1, CTH, CTSK, CUL4B, CXCL1, CXCL12, CYP2A6, DCN, DDIT3, DDIT4, DDR2, DDX3X, DDX3Y, DEFA5, DEFA6,
DEPTOR, DHCR24, DIAPH1, DPP4, DPYSL3, DST, DUSP10, DUSP2, DUSP4, DXO, EDN3, EEF1A2, EFEMP1, EGFR, EGR2, EIF2S2, EIF4EBP1, EIF5, EMP1, EMP2, ENC1, EPHA2, EPHA4, EPHX1, EPN2,
EPRS1, ERLIN2, ETV1, EXOSC8, F5, FABP4, FABP6, FABP7, FAM3C, FASN, FBLN1, FBN2, FCGRT, FGFBP1, FHL2, FKBP1A, FMO5, FOLR1, FOSL1, FOXO1, FSCN1, FST, FTH1, GALNT10, GARS1,
GAS6, GCLM, GDF15, GFPT1, GLIPR1, GM2A, GOLGA8A, GOLGA8B, GOT1, GPR137B, GPX1, GPX2, GRB10, GSN, GSTA1, GSTP1, GSTT1, GUCY1A1, GULP1, GUSBP3, HERPUD1, HES1, HMG20B, HMOX1, HNRNPD,
HOPX, HOXC6, HSD11B2, HSPA13, HSPA5, HSPA6, HSPA9, HYOU1, IARS1, ICA1, ICAM1, ID3, ID4, IDI1, IFI16, IFRD1, IGF2BP3, IGFBP3, IGFBP5, IGKC, IGKV4-1, IGL, INHBE, IQGAP1, ITGA6,
JCHAIN, KCNE4, KCNMA1, KDELR3, KEAP1, KIF14, KLF10, KLF4, KLK12, KMO, KRT13, KRT15, KRT19, LAMA4, LARP6, LEF1, LGALS1, LGALS8, LITAF, LPXN, LRIF1, LRRC17, LTF, M6PR, MAFB,
MAFF, MAOB, MAP1A, MAP1B, MAP3K4, MAPT, MARS1, MBOAT7, MCL1, ME1, METRN, MGAM, MID1IP1, MLLT11, MME, MS4A6A, MSLN, MT1H, MTERF3, MTHFD2, MTSS1, MUC16, MXI1, MYB, MYBPC1,
MYH11, N4BP2L2, NAMPT, NARS1, NEAT1, NEB, NEFL, NEFM, NFE2L1, NIBAN1, NIT1, NMT1, NMT2, NMU, NNMT, NOS3, NOTCH1, NPIPA1, NPTN, NQO1, NR4A2, NR4A3, NRCAM, NRN1, NUPR1,
OLFM4, PALMD, PAN2, PAX2, PCDH9, PCK1, PCP4, PCSK1N, PDE4DIP, PEG10, PER3, PGD, PGRMC1, PHGDH, PHLDA1, PIGG, PIR, PITPNC1, PKD1P1, PLAU, PLAUR, PLBD1, PLPP3, PLXNC1, PMAIP1,
PMP22, PNP, POLD4, POSTN, PRDX4, PRDX6, PRF1, PRKAR1A, PRKCA, PRKCZ, PSAT1, PSPH, PTEN, PTGIS, PYCR1, QPCT, RABGGTB, RAP2A, RARRES1, RCAN1, RCN1, REG1A, REG3A, RELB, RGS2,
RHOBTB3, RIN2, RIOX2, RIPK4, RNASE1, RNF187, RPS6KA1, RUNX1T1, S100A13, S100A7, S100A8, S100A9, SARS1, SCRG1, SDC2, SEL1L, SERPINE1, SFN, SFRP1, SFRP4, SH3BGRL, SHMT2, SI, SLC12A8, SLC16A1,
SLC1A4, SLC1A5, SLC2A3, SLC38A2, SLC39A14, SLC39A8, SLC3A2, SLC5A3, SLC7A1, SLC7A11, SLC7A5, SLN, SLPI, SMAD7, SMTN, SNAI2, SNN, SOCS2, SORL1, SPINT2, SPP1, SPRR1A, SPRR1B, SPRY2, SPRY4,
SQSTM1, SRD5A1, STAG2, STAR, STC2, STK17A, SULF1, SYBU, SYNCRIP, SYT1, TAF1D, TALDO1, TARS1, TBC1D9, TCEA2, TDO2, TFF1, TFPI, TGFBR2, THBS2, TIMM9, TIMP1, TIMP3, TKT, TM4SF1,
TMEM158, TMEM45A, TMX1, TNC, TNFSF4, TOB1, TOP1, TOR1AIP1, TPD52L1, TPM4, TPSAB1, TPSB2, TRIB2, TRIM14, TRIM16, TSC22D3, TSPAN7, TWIST1, TXN, TXNIP, TXNRD1, UBXN8, UCHL1, UGCG, USP34,
VAMP8, VCAM1, VDAC1, VLDLR, VSIG4, VWA5A, WARS1, WDTC1, WSCD1, WWTR1, XBP1, XK, XPOT, XYLT1, YARS1, YME1L1, ZBTB16, ZBTB18

Set: CDK1.CDK2.CDK5.GSK3B CPC015 NPC 24H:BRD-K19136521-001-03-0:10
